Set: Tacrine-24 mg/kg in Water-Rat-Heart-5d
Species: Rattus norvegicus
Database: Enrichr library DrugMatrix
Set type: genes differentially expressed in rat or human cells and tissues after a compound
Resource: https://ntp.niehs.nih.gov/drugmatrix/

Up-regulated or higher (316):
Pyroxd2, Poglut3, Gpx3, St3gal5, Trnt1, Zfand6, Tmem167b, Ltap1, Gnao1, Fyttd1, Kat2b, Sln, Ccdc80, Nme2, Cnppd1, Ppfibp1, Mat2b, Cpt1b, Cycs, Selenoh, Tle5, Gars1, Tln2, Ivd, Psmc1,
Rpl35a, Txn1, Pofut2, Rps5, Phpt1, Herpud1, Tmem50a, Mdh1, Nlgn2, Ndufb7, Ube2g2, Sdhd, Ugp2, Plaat3, C1h11orf58, Nptn, Mrpl28, Fundc1, Ndufaf8, Mdh2, Tnni3, Camk2g, Obscn, Mtarc2, Psenen,
Mrpl27, Dmac2, Arid2, Ptgr2, Tmem11, Tns1, Cstb, Cipc, Fam162a, Usp14, Pik3ip1, Cdadc1, Cisd3, Bhlhe41, Pcbp1, Arl8b, Nr1d2, Mrps28, Pcca, Hypk, Tpm1, Cxxc5, Lrpprc, Ehd4, Sesn1,
Atp1b1, Ttc7b, Tmem134, Pts, Kcna2, Eif3h, Ankmy2, Klf9, Acadvl, Slc4a1ap, Use1, Ndufb11, Rps17, Atp5mf, Eif5b-ps1, Penk, Pacc1, Ldaf1, Cidea, Cct2, Psme1, Trappc13, Mrpl41, Timm21, Son,
Dst, Ldha, Qki, Ap2m1, LOC100910558, C1qbp, Nudt7, Cdv3l1, Ndufa3, Snx33, Krcc1, Pecr, Itpa, Tfb2m, Coq10a, Chmp5, Bex3, Dcn, Hnrnpm, Hif1a, Arl6ip5, Brk1, Mcee, Uqcrh, Sorbs1,
Ndufs6, Nnt, Palm2akap2, Cr1l, Psmb4, Xpo7, Cox8b, Rbbp7, Nomo1, Rraga, Lypla2, Mgp, Vps29, Pxmp2, Mrpl4, Idh3g, Alpk3, Mrpl32, Erlec1, Ciapin1, Amfr, Rps7-ps20, Dsp, Trak1, Lypla1,
Ptgr1, Tmem150a, Bckdhb, Crat, Csde1, Gstp1, Commd5, Txlnb, Vdac2, Mcrip2, Spcs3, Cd63, Acaa2, Tcp11l2, Psmd2, Emc3, Prdx2, Luc7l2, Mrfap1, Fh, Nfe2l1, Ankrd10, Echdc2, Wbp2, Usp2,
Hbs1l, Pde4dip, Ldhd, Calm2, Bri3, Cyp1a1, Mrps35, Arl2bp, Serf2, Hadhb, Tsen34, Egln1, Ptpn11, Naxe, Dlc1, Hibadh, Commd8, Cox17, Aldh6a1, Stard7, Kmt2b, Kansl2, Bag3, Auh, Cep85,
Ndufa10l1, Ankrd13c, RGD1561181, Trim35, Ciao2b, Gpc1, Asb8, Ptpn3, Pgp, Rnase4, Gpihbp1, Klhl41, Cisd1, Klc1, Trim72, Slc25a4, Coq7, Ngdn, Adprhl1, Doc2g, Ywhae, Wdr13, Mmp14, Galnt2, Scn7a,
Timm8a1, Pfdn5, Pkig, Atp6v0b, Ap1s2, Psma2, Zc3h15-ps3, Rpl32, LOC100125365, Churc1, Tm9sf2, C7h8orf82, Atp5f1c, Jade1, Lmod2, Tmem69, Bzw2, Ppp2cb, Urod, Etfb, Ptp4a3, Ybx3, Aifm1, Mrpl43, Acyp1,
Nrbp2, Fmc1, Afg3l2, Fbxw5, Gbe1, Sub1, Clpx, Fth1, Ivns1abp, Ubl3, Park7, Timm10, Ptcd3, LOC690109, Bpnt1, Cdc42, Bag1, Atp5po, Osbp, Fcgrt, Ndufs2, Prdx1, Ybx1, Ucp2, Itga7,
Cox5a, Optn, Mtx2, Plpbp, Glul, Tceal9, Cops9, Hmgb1, Vdac3, Tmem147, Cox7b, Mob4, Prkar1a, Sh3bgr, Chchd3, Cs, Sytl2, Rps3a, Tgoln2, Gpcpd1, Pnpla2, Nek7, Chpt1, Atp5f1a, Ndufa5,
Ran, Itm2c, Pmpca, Ldhb, Stard10, Acat1, Clu, Ctsf, Ip6k1, Hmgn3, Sod1, Rps8, Rbpms, Nudt4, Pdlim3, Sumo3

Down-regulated or lower (283):
Abra, Acads, Ackr3, Acta1, Acta2, Actn2, Adam15, Adamts1, Adgre5, Agrn, Akr1a1, Akr1b1, Akt1, Alas2, Anxa1, Apoo, Arap1, Arf4, Arf5, Atf3, Atp5f1d, Atp5pb, Baat, Bmal1, Brd4,
Bsg, Btbd1, Btg2, C1qa, Canx, Capn15, Card19, Casq2, Cav1, Cavin1, Cavin3, Ccn2, Ccng1, Cd48, Cd74, Cdc5l, Cdkn1a, Cebpd, Cfl1, Chchd4, Chst10, Ckap5, Clic2, Clic5, Cln8,
Coa5, Col4a1, Col5a1, Col5a3, Col6a1, Copb2, Cox6a2, Cox7a2l, Cryab, Csrp1, Csrp3, Ctbp1, Cul3, Dennd5a, Depp1, Dkk3, Dot1l, Dram2, Dstn, Dusp5, Dusp8, Eef2, Efnb3, Egln3, Ehd2,
Eif4a1, Eif4e, Eif5, Eln, Enc1, Entpd2, Esam, Fam111a, Fblim1, Fbxw11, Fermt2, Fhl1, Fhl2, Fitm1, Fkbp1a, Fos, G0s2, Gda, Gdi2, Gja1, Gnb1, Gtf2b, Guk1, Hacd1, Hadh,
Hand1, Hcfc1r1, Hhatl, Hk1, Hmga2, Hprt1, Hspa4, Hspa5, Hspa8, Hspb6, Hspb7, Hspb8, Htra1, Ibsp, Id1, Id3, Ier2, Igfbp3, Igfbp5, Il2rg, Immt, Inpp5a, Itgb1bp2, Jun, Junb,
Jup, Kcnj8, Kcnk3, Kgd4, Kiaa1191, Klf4, Lamb2, Larp4b, Ldhal1, Lmcd1, LOC120101643, Loxl1, Ltbp4, Macrod1, Marcks, Mast4, Mfn2, Micos10, Mims1, Mmp15, Mpc1, Mrps16, Mrps25, Msmo1, Mtus1,
Myadm, Mybpc3, Myh9, Myl3, Mylk3, Ndufs7, Nexn, Nid2, Nit2, Nptxr, Ogt, Osbpl9, Pabir1, Pacsin2, Pdia3, Pdk1, Pdk4, Pdlim1, Pecam1, Perp, Pfkm, Pgk1, Phb2, Phlda1, Phldb1,
Pkdcc, Pkp2, Pla2g5, Plat, Plec, Plk2, Pln, Pnrc1, Polr3e, Popdc1, Ppm1a, Ppp1cb, Ppp1r18, Ppp1r3c, Prph, Psma1, Psma4, Psma5, Psmb7, Psmc4, Pxmp4, Rab11a, Rab11b, Rcan2, Rd3l,
Rgs2, Rhoc, Rpl10, Rpl10a, Rpl29, Rpl39, Rpl6, Rps10, Rps11, Rps15, Rps19, Rpsa, Rrad, Rsad2, RT1-Da, Rtl8a, Rtn1, S100a16, Samm50, Schip1, Scoc, Sdcbp, Sdhb, Selenop, Serpinh1,
Sert1, Sgcb, Shank3, Slc16a1, Slc25a3, Slc35f5, Slc38a2, Slc48a1, Slc4a3, Smad5, Smim3, Smim7, Smpd1, Smyd2, Snx3, Sorbs2, Sparc, Spink8, Srsf11, Srsf5, Ssbp2, Stmn1, Swi5, Tacr1, Tagln2,
Tardbp, Tcea3, Tfam, Tfrc, Tgm2, Timm23, Tjp1, Tln1, Tmcc2, Tmem50b, Tnfrsf12a, Tnfsf12, Tnni3k, Tpm4, Tppp3, Trim2, Tsc22d1, Tuba1b, Tubb4b, Tubb5, Txnip, Ube2j2, Ubqln1, Uqcrc2, Vegfa,
Vegfb, Vim, Xirp1, Ywhah, Zeb1, Zfp36, Zfp36l1, Zfx
